Organism: Homo sapiens
Source: Enrichr library LINCS L1000 Chem Pert
Set type: genes differentially expressed after treatment with a drug or compound
Resource: https://clue.io/

Up-regulated or higher (99):
ADAMTS7, ADAMTS8, AHCYL2, ALDH9A1, ALDOB, APMAP, ATP6V0A2, ATP6V0E1, ATXN2L, BNIP3, CALU, CAMK2B, CAPG, CBLL1, CCDC144A, CCKBR, CCNA1, CCND2, CHRDL1, COCH, COPS8, CRH, CRISP1, CSF2RA, CSGALNACT2,
CYCS, CYP1A2, DIMT1, DNAH3, DPF2, DRD1, DST, DUSP1, EI24, ENDOU, ETF1, FBXL12, FERMT2, FZD9, GOSR1, GRK6, HSPH1, HUS1, IFT81, IGHM, IL16, IL17RC, ISOC1, ITPK1, ITSN1,
KAT2B, KAZN, KDR, KIF15, KIR3DL1, KLHL26, LAMP2, LHCGR, LOXL2, MELK, MTERF3, NAXD, NFATC3, NOLC1, NPAS1, NPHP4, NPTN, NPY, NR0B1, NR0B2, NRG1, OAT, OPCML, OR1D2, PATJ,
PBX1, PLPBP, PLS1, PMEPA1, POGLUT2, POU3F2, PRAMEF11, PRCP, PRNP, PROS1, PTPRC, RAB3GAP2, RASA1, RETREG2, SHTN1, SYNRG, TAF7L, TCF12, TMEM97, WASHC3, WSB1, XK, ZNF586, ZNF821

Down-regulated or lower (102):
- HHLA1 (HHLA1 neighbor of OC90)
- LINC01565 (long independently transcribed non-coding RNA 1565)
- CCL5 (C-C motif chemokine ligand 5)
- CYP1A1 (cytochrome P450 family 1 subfamily A member 1)
- IGFALS (insulin like growth factor binding protein acid labile subunit)
- CHD3 (chromodomain helicase DNA binding protein 3)
- CASP3 (caspase 3)
- WNT6 (Wnt family member 6)
- CD28 (CD28 molecule)
- BLOC1S1 (biogenesis of lysosomal organelles complex 1 subunit 1)
- PVRIG (PVR related immunoglobulin domain containing)
- GET1 (guided entry of tail-anchored proteins factor 1)
- EIF4A1 (eukaryotic translation initiation factor 4A1)
- CTRL (chymotrypsin like)
- AASDHPPT (aminoadipate-semialdehyde dehydrogenase-phosphopantetheinyl transferase)
- UBE3C (ubiquitin protein ligase E3C)
- CBX3 (chromobox 3)
- CCNH (cyclin H)
- HEG1 (heart development protein with EGF like domains 1)
- MAPKAPK2 (MAPK activated protein kinase 2)
- ZNF783 (zinc finger protein 783)
- ACVR1 (activin A receptor type 1)
- CD84 (CD84 molecule)
- DDX3X (DEAD-box helicase 3 X-linked)
- EIF3M (eukaryotic translation initiation factor 3 subunit M)
- TNPO2 (transportin 2)
- HIKESHI (heat shock protein nuclear import factor hikeshi)
- CTTN (cortactin)
- BIN1 (bridging integrator 1)
- SH3BP5 (SH3 domain binding protein 5)
- DMAC2L (distal membrane arm assembly component 2 like)
- ZNF79 (zinc finger protein 79)
- AIMP2 (aminoacyl tRNA synthetase complex interacting multifunctional protein 2)
- FGA (fibrinogen alpha chain)
- GNG11 (G protein subunit gamma 11)
- DHRS2 (dehydrogenase/reductase 2)
- CACNA1I (calcium voltage-gated channel subunit alpha1 I)
- GAPDH (glyceraldehyde-3-phosphate dehydrogenase)
- UBE2J1 (ubiquitin conjugating enzyme E2 J1)
- TMCO1 (transmembrane and coiled-coil domains 1)
- ARL3 (ARF like GTPase 3)
- MNAT1 (MNAT1 component of CDK activating kinase)
- FDFT1 (farnesyl-diphosphate farnesyltransferase 1)
- JMJD6 (jumonji domain containing 6, arginine demethylase and lysine hydroxylase)
- AQP1 (aquaporin 1 (Colton blood group))
- AP1M2 (adaptor related protein complex 1 subunit mu 2)
- MYL9 (myosin light chain 9)
- CLDN7 (claudin 7)
- GNPDA1 (glucosamine-6-phosphate deaminase 1)
- BDKRB2 (bradykinin receptor B2)
- B3GALT1 (beta-1,3-galactosyltransferase 1)
- HHEX (hematopoietically expressed homeobox)
- GHITM (growth hormone inducible transmembrane protein)
- CLPP (caseinolytic mitochondrial matrix peptidase proteolytic subunit)
- ELF5 (E74 like ETS transcription factor 5)
- CCDC25 (coiled-coil domain containing 25)
- OXA1L (OXA1L mitochondrial inner membrane insertase)
- DOK4 (docking protein 4)
- BABAM2 (BRISC and BRCA1 A complex member 2)
- NUSAP1 (nucleolar and spindle associated protein 1)
- ALX3 (ALX homeobox 3)
- AP3D1 (adaptor related protein complex 3 subunit delta 1)
- JPT2 (Jupiter microtubule associated homolog 2)
- TOP2A (DNA topoisomerase II alpha)
- DCHS1 (dachsous cadherin-related 1)
- COL6A1 (collagen type VI alpha 1 chain)
- ZNHIT2 (zinc finger HIT-type containing 2)
- HLA-DMA (major histocompatibility complex, class II, DM alpha)
- GAA (alpha glucosidase)
- CRYZ (crystallin zeta)
- ADCY2 (adenylate cyclase 2)
- ATP6V0E1 (ATPase H+ transporting V0 subunit e1)
- IL13RA1 (interleukin 13 receptor subunit alpha 1)
- ADM (adrenomedullin)
- APOBEC3G (apolipoprotein B mRNA editing enzyme catalytic subunit 3G)
- ARID5B (AT-rich interaction domain 5B)
- BCR (BCR activator of RhoGEF and GTPase)
- APC2 (APC regulator of Wnt signaling pathway 2)
- NOSIP (nitric oxide synthase interacting protein)
- PTPN1 (protein tyrosine phosphatase non-receptor type 1)
- CISD1 (CDGSH iron sulfur domain 1)
- PRKAR1B (protein kinase cAMP-dependent type I regulatory subunit beta)
- ARIH2 (ariadne RBR E3 ubiquitin protein ligase 2)
- DSCR4 (Down syndrome critical region 4)
- CROCC (ciliary rootlet coiled-coil, rootletin)
- NUS1P3 (NUS1 pseudogene 3)
- RECK (reversion inducing cysteine rich protein with kazal motifs)
- DAXX (death domain associated protein)
- ACYP2 (acylphosphatase 2)
- LYRM1 (LYR motif containing 1)
- HRC (histidine rich calcium binding protein)
- EPHB1 (EPH receptor B1)
- RFX5 (regulatory factor X5)
- CAPZB (capping actin protein of muscle Z-line subunit beta)
- ARHGAP25 (Rho GTPase activating protein 25)
- ZNHIT6 (zinc finger HIT-type containing 6)
- GPAA1 (glycosylphosphatidylinositol anchor attachment 1)
- PCM1 (pericentriolar material 1)
- GABRR2 (gamma-aminobutyric acid type A receptor subunit rho2)
- TCERG1 (transcription elongation regulator 1)
- RAC2 (Rac family small GTPase 2)
- PTGS1 (prostaglandin-endoperoxide synthase 1)

Gene set: CPC013 HA1E 6H-s1085-10.0
